# Ouabain (Octahydrate)_LS 180

Organism: Homo sapiens
Source: Harmonizome dataset Tahoe Therapeutics Tahoe 100M Perturbation Atlas
Set type: drug perturbation
Association: gene-drug perturbation associations by differential expression of gene following drug perturbation
Measurement: gene expression by RNA-seq

Ouabain (Octahydrate) perturbation in LS 180 cell line (Tahoe Therapeutics)

Increased expression (100):
- VCL (vinculin)
- CD55 (CD55 molecule (Cromer blood group))
- GMDS (GDP-mannose 4,6-dehydratase)
- ALCAM (activated leukocyte cell adhesion molecule)
- PDLIM5 (PDZ and LIM domain 5)
- MBNL1 (muscleblind like splicing regulator 1)
- MYO1E (myosin IE)
- LAMA4 (laminin subunit alpha 4)
- SLC5A3 (solute carrier family 5 member 3)
- NPSR1 (neuropeptide S receptor 1)
- PTPRK (protein tyrosine phosphatase receptor type K)
- ATP1B1 (ATPase Na+/K+ transporting subunit beta 1)
- EXT1 (exostosin glycosyltransferase 1)
- ANTXR2 (ANTXR cell adhesion molecule 2)
- POF1B (POF1B actin binding protein)
- EMP1 (epithelial membrane protein 1)
- USP53 (ubiquitin specific peptidase 53)
- GRIN2B (glutamate ionotropic receptor NMDA type subunit 2B)
- SLC7A11 (solute carrier family 7 member 11)
- ANXA1 (annexin A1)
- NALF1 (NALCN channel auxiliary factor 1)
- GLS2 (glutaminase 2)
- RIGI (RNA sensor RIG-I)
- IFRD1 (interferon related developmental regulator 1)
- SLC38A2 (solute carrier family 38 member 2)
- GRB10 (growth factor receptor bound protein 10)
- EPS8 (EGFR pathway substrate 8, signaling adaptor)
- SLCO1B3-SLCO1B7 (SLCO1B3-SLCO1B7 readthrough)
- PSD3 (pleckstrin and Sec7 domain containing 3)
- ECT2 (epithelial cell transforming 2)
- SMCHD1 (structural maintenance of chromosomes flexible hinge domain containing 1)
- INTS6 (integrator complex subunit 6)
- MRPS6 (mitochondrial ribosomal protein S6)
- EGFR (epidermal growth factor receptor)
- FBXO11 (F-box protein 11)
- PALLD (palladin, cytoskeletal associated protein)
- MARCHF3 (membrane associated ring-CH-type finger 3)
- ONECUT3 (one cut homeobox 3)
- B4GALNT3 (beta-1,4-N-acetyl-galactosaminyltransferase 3)
- SLC20A2 (solute carrier family 20 member 2)
- RAP1B (RAP1B, member of RAS oncogene family)
- ATP2B1 (ATPase plasma membrane Ca2+ transporting 1)
- MAML3 (mastermind like transcriptional coactivator 3)
- NFKB1 (nuclear factor kappa B subunit 1)
- SLC35F3 (solute carrier family 35 member F3)
- TRPS1 (transcriptional repressor GATA binding 1)
- JUN (Jun proto-oncogene, AP-1 transcription factor subunit)
- SPATA13 (spermatogenesis associated 13)
- RALGPS2 (Ral GEF with PH domain and SH3 binding motif 2)
- ANXA3 (annexin A3)
- DDX5 (DEAD-box helicase 5)
- MYH14 (myosin heavy chain 14)
- TNFRSF21 (TNF receptor superfamily member 21)
- IGFL2 (IGF like family member 2)
- MAP3K8 (mitogen-activated protein kinase kinase kinase 8)
- OSBPL8 (oxysterol binding protein like 8)
- HSPH1 (heat shock protein family H (Hsp110) member 1)
- MTHFD2L (methylenetetrahydrofolate dehydrogenase (NADP+ dependent) 2 like)
- PRG2 (proteoglycan 2, pro eosinophil major basic protein)
- SATB2 (SATB homeobox 2)
- RAPGEF2 (Rap guanine nucleotide exchange factor 2)
- PHLDB2 (pleckstrin homology like domain family B member 2)
- FMNL2 (formin like 2)
- PIGR (polymeric immunoglobulin receptor)
- MED13 (mediator complex subunit 13)
- SLCO3A1 (solute carrier organic anion transporter family member 3A1)
- TCF7L2 (transcription factor 7 like 2)
- TSC22D2 (TSC22 domain family member 2)
- LAMB3 (laminin subunit beta 3)
- KLF6 (KLF transcription factor 6)
- CRACD (capping protein inhibiting regulator of actin dynamics)
- USP15 (ubiquitin specific peptidase 15)
- FAM107B (family with sequence similarity 107 member B)
- HDAC2 (histone deacetylase 2)
- PSMD14 (proteasome 26S subunit, non-ATPase 14)
- DGKH (diacylglycerol kinase eta)
- OSBPL3 (oxysterol binding protein like 3)
- CLOCK (clock circadian regulator)
- DYRK1A (dual specificity tyrosine phosphorylation regulated kinase 1A)
- PTPRB (protein tyrosine phosphatase receptor type B)
- PCDH9 (protocadherin 9)
- NEDD4L (NEDD4 like E3 ubiquitin protein ligase)
- ABR (ABR activator of RhoGEF and GTPase)
- WAC (WW domain containing adaptor with coiled-coil)
- CXCL8 (C-X-C motif chemokine ligand 8)
- HIVEP2 (HIVEP zinc finger 2)
- PSME4 (proteasome activator subunit 4)
- MRTFA (myocardin related transcription factor A)
- PUM1 (pumilio RNA binding family member 1)
- TRIB1 (tribbles pseudokinase 1)
- C3orf52 (chromosome 3 open reading frame 52)
- JMJD1C (jumonji domain containing 1C)
- GNB1 (G protein subunit beta 1)
- KDM6A (lysine demethylase 6A)
- HIVEP1 (HIVEP zinc finger 1)
- GK (glycerol kinase)
- MTAP (methylthioadenosine phosphorylase)
- ANXA2 (annexin A2)
- CATSPERB (catsper channel auxiliary subunit beta)
- RORA (RAR related orphan receptor A)

Decreased expression (100):
- GAPDH (glyceraldehyde-3-phosphate dehydrogenase)
- HSP90B1 (heat shock protein 90 beta family member 1)
- RPS6 (ribosomal protein S6)
- PTMA (prothymosin alpha)
- RPS2 (ribosomal protein S2)
- TMSB10 (thymosin beta 10)
- RPS8 (ribosomal protein S8)
- NDRG1 (N-myc downstream regulated 1)
- RPS12 (ribosomal protein S12)
- RPS19 (ribosomal protein S19)
- GOLGA4 (golgin A4)
- HSP90AB1 (heat shock protein 90 alpha family class B member 1)
- VEGFA (vascular endothelial growth factor A)
- RPLP1 (ribosomal protein lateral stalk subunit P1)
- MDM2 (MDM2 proto-oncogene)
- DSPP (dentin sialophosphoprotein)
- RPL23 (ribosomal protein L23)
- CEMIP (cell migration inducing hyaluronidase 1)
- TXNIP (thioredoxin interacting protein)
- RPLP2 (ribosomal protein lateral stalk subunit P2)
- RPL37A (ribosomal protein L37a)
- LDHA (lactate dehydrogenase A)
- RPL26 (ribosomal protein L26)
- RPL12 (ribosomal protein L12)
- AREG (amphiregulin)
- RPS3 (ribosomal protein S3)
- P4HA1 (prolyl 4-hydroxylase subunit alpha 1)
- TNS4 (tensin 4)
- FTL (ferritin light chain)
- KRT18 (keratin 18)
- PKM (pyruvate kinase M1/2)
- RPL11 (ribosomal protein L11)
- EIF1 (eukaryotic translation initiation factor 1)
- GPRC5A (G protein-coupled receptor class C group 5 member A)
- RPL7 (ribosomal protein L7)
- RPS23 (ribosomal protein S23)
- RPL36 (ribosomal protein L36)
- P4HB (prolyl 4-hydroxylase subunit beta)
- RPL35A (ribosomal protein L35a)
- RNF43 (ring finger protein 43)
- NPM1 (nucleophosmin 1)
- PABPC1 (poly(A) binding protein cytoplasmic 1)
- RPL34 (ribosomal protein L34)
- CALR (calreticulin)
- PDIA3 (protein disulfide isomerase family A member 3)
- RPL19 (ribosomal protein L19)
- RPL9 (ribosomal protein L9)
- FAM13A (family with sequence similarity 13 member A)
- HSPD1 (heat shock protein family D (Hsp60) member 1)
- RPS29 (ribosomal protein S29)
- RPL17-C18orf32 (RPL17-C18orf32 readthrough)
- S100A9 (S100 calcium binding protein A9)
- ENO1 (enolase 1)
- RPS17 (ribosomal protein S17)
- DSG2 (desmoglein 2)
- KTN1 (kinectin 1)
- MUC6 (mucin 6, oligomeric mucus/gel-forming (gene/pseudogene))
- ZNF292 (zinc finger protein 292)
- CENPF (centromere protein F)
- TPT1 (tumor protein, translationally-controlled 1)
- RPS13 (ribosomal protein S13)
- ISG15 (ISG15 ubiquitin like modifier)
- RPL5 (ribosomal protein L5)
- RPL18 (ribosomal protein L18)
- PRELID2 (PRELI domain containing 2)
- RPS27 (ribosomal protein S27)
- PGK1 (phosphoglycerate kinase 1)
- RPS27A (ribosomal protein S27a)
- RPS24 (ribosomal protein S24)
- RBM39 (RNA binding motif protein 39)
- RPS16 (ribosomal protein S16)
- RPS25 (ribosomal protein S25)
- RPL31 (ribosomal protein L31)
- RPL37 (ribosomal protein L37)
- POTEF (POTE ankyrin domain family member F)
- KRT19 (keratin 19)
- EIF4G2 (eukaryotic translation initiation factor 4 gamma 2)
- PTEN (phosphatase and tensin homolog)
- RPL8 (ribosomal protein L8)
- RPL32 (ribosomal protein L32)
- CANX (calnexin)
- HMGA1 (high mobility group AT-hook 1)
- RPL27A (ribosomal protein L27a)
- LOC112694756 (uncharaterized LOC112694756)
- AKAP9 (A-kinase anchoring protein 9)
- CALM2 (calmodulin 2)
- RPS14 (ribosomal protein S14)
- RPS11 (ribosomal protein S11)
- RBPJ (recombination signal binding protein for immunoglobulin kappa J region)
- B2M (beta-2-microglobulin)
- RREB1 (ras responsive element binding protein 1)
- GOLGB1 (golgin B1)
- TPM3 (tropomyosin 3)
- ACTG1 (actin gamma 1)
- ARL6IP1 (ARL6 interacting reticulophagy regulator 1)
- ANK3 (ankyrin 3)
- SBF2 (SET binding factor 2)
- ERO1A (endoplasmic reticulum oxidoreductase 1 alpha)
- SSR1 (signal sequence receptor subunit 1)
- LRBA (LPS responsive beige-like anchor protein)
